# LJP006 BT20 3H-alvocidib-0.12

Organism: Homo sapiens
Source: Enrichr library LINCS L1000 Chem Pert
Set type: genes differentially expressed after treatment with a drug or compound
Resource: https://clue.io/

Up-regulated or higher (15):
ALCAM, CES1, CSTA, CYB5R2, CYP51A1, DMTF1, EIF2S3, FABP4, G0S2, GPM6A, NREP, PTPRE, RAB11FIP1, SLC1A1, WIF1

Down-regulated or lower (53):
AQP3, ARL4C, ATF3, CALML5, CCNF, CDCA4, CDKN1B, CITED2, CXCL8, CXCR4, CYP1B1, DNAJB1, EGR3, FABP5, FCGBP, FOSL1, FZD7, GADD45A, GATA3, GPM6B, HES1, HMOX1, HOXA5, HOXB7, ID1,
ID3, IER2, IER3, IER5, IGFBP5, JUN, JUNB, KLF10, MARCKS, MCL1, MGP, NCK1, NR4A2, NR4A3, NRIP1, NRN1, PCSK1, PLK2, SPRY1, SRSF7, TFAP2A, TIPARP, TUBB2A, TUBB3, TUBB4B,
ZFP36, ZFP36L1, ZNF217
